MYEF2
Homo sapiens, Harmonizome dataset CM4AI KOLF21J CRISPRi Gene Perturbation Atlas

myelin expression factor 2.  (NCBI Entrez Gene Database, 50804)

Set type: gene perturbation
Association: gene-gene perturbation associations by differential expression of gene A following perturbation of gene B
Measurement: gene expression by RNA-seq

Increased expression (246):
KLHL31, VWA3B, HOPX, DCDC2B, CSGALNACT1, RAPSN, AMDHD1, UTS2R, SLC28A1, C19orf67, PCDHGC3, ALAS2, FAM186B, PON1, SLC12A3, HES4, CDKN2B, CELA2A, PCDHGA2, RBM20, FAIM2, CFAP299, MUCL3, DNAAF6, MARCHF9,
CHST5, LGALS2, RIF1, BMP3, B3GNT6, ZPBP, GPR33, DIO2, GCNT3, OGDHL, MYO1G, PRDM13, HCRTR1, PVRIG, HMGCLL1, LURAP1L, HTR6, UCN, GPR55, CABP4, SCN2B, PAX5, FAM90A1, C8orf74, LRRIQ4,
TTLL2, SLC28A2, C1orf146, C1orf141, SFTPB, MUC22, TRPV3, B3GNT8, ANKRD34A, MYOM3, LRG1, LRRC10B, SIGLEC9, GNRHR, OLIG3, GMNC, IRF2-DT, H2BC1, ELFN2, YPEL4, CIMIP2B, ALX1, PNLIPRP3, FMO2, APOBEC3A,
LMNTD1, MISP3, PRXL2C, CSP2, CIMIP3, SPMIP3, H4C12, PEAK3, STPG3, RTL9, CCDC198, EPOP, ABCC12, TMPRSS7, APOBEC1, NPIPB9, CD79A, NXPE1, TRIM63, TUBA3E, TLE6, PCDHA2, CAPN14, KLRF1, LSP1,
IFIT1B, SPATA25, HTR3C, HNF1B, LRRC72, HAL, OOSP1, ORC4, CCR8, TMEM229A, LCN2, KLK14, ERMN, ZFP92, IGF1, RUFY4, ABCA13, CHRM1, CXCL13, OR56B1, CLCA2, KLK6, CHRNA6, ITGA11, CFAP61,
CD200R1, NT5DC4, DES, RGCC, CXCR6, SULT2A1, CRYBB2, APOC4, MAB21L1, IRGM, RGSL1, PCDHGA7, WNT7B, IFITM5, MUC13, MAGEA2B, CCL15, KRT3, TTBK1, ISL2, BCAS3, CD86, TMC8, SLC35E3, IL17D,
LKAAEAR1, PITX1, MEIG1, ACRBP, FKBP1C, SGCG, BHLHA15, TDO2, NMUR1, FAM181B, CSNK2A3, SP6, SNTN, GPRC5D, CXorf58, ADAM20, GALNT15, PRSS33, PARP15, NTSR1, TMPPE, NMBR, TMPRSS12, GJB6, GBX1,
TGM3, RIC1, MGA, BRD1, PKD1L2, PLD5, PALS2, KLK8, SYN3, TAF1B, SEMA3A, NDUFV1, HACD2, EMX1, PRR16, RASGRP2, ASB14, CHD1L, HLA-DRA, LRRC4B, IQCJ, MOG, AMY2B, MYBPC2, RABGAP1,
FAAH2, HYDIN, LRRC43, SPMAP2L, KCNK6, SMC2, RNFT1, POC5, MYO1E, FBLN2, RASEF, ONECUT1, MZT1, NEXN, PDE10A, NFE2L2, COL14A1, LAMC3, CHST9, RALA, TMEM161A, SLC35D4, TRPM3, ANKS3, SERBP1,
MAIP1, RBM39, PDK1, UBAP2L, HDHD3, GNS, MREG, HSPA12A, NEFH, FOXK1, MYO5A, KNTC1, PLPP1, POLR2C, MAN1A1, TRAIP, ECPAS, SIRT6, MDH1, SGSM1, HES1

Decreased expression (131):
SLC24A5, DHFR2, SLC8A3, CYP2F1, CXCL17, INAFM2, TMEM184A, MYL6, MYEF2, CPT2, PADI4, ADISSP, MT1M, FITM2, TBC1D28, PCDHGB1, KCNK7, GSTT2, HLA-DPA1, HIPK4, C20orf204, SERTM2, REP15, FOSL1, IZUMO1,
DNAAF19, MEI4, CROCC, PKP1, HCRTR2, UBE2W, CA13, CRYBB3, HLA-A, CBX4, ATP10B, SPEF2, LRRIQ3, TMEM31, FBXL22, GPRC6A, CXCR4, PPP1R14C, ADGRD1, DTX1, REXO5, ARL17B, SLC17A5, CCL28, CYP39A1,
ZNF410, SLC2A4RG, CADM3, IFT46, LYG1, DYNLT2, RAB35, LCP1, TP53RK, ESR2, CNTN5, MYL5, SURF4, SMIM7, DYNC1LI2, LOXL1, CLK2, ZNF287, TTC21A, KLF3, NIPAL1, PIN4, NOMO2, SPRY3, PRR19,
IPO8, YWHAB, AREL1, RPA3, ING2, SPHK2, S100A13, UTP6, ARMC10, EIF5AL1, SLC22A4, XRCC3, RASSF8, LYRM7, ZNF227, PJA2, KREMEN2, GTF2H2C, SLC2A11, FARSA, NRN1L, ALDH1A1, AIFM3, TADA2B, EPCAM,
RSPO2, ATM, CBX1, RHOBTB2, PCDHB3, FASN, TMEM14C, SAMD1, ELFN1, NUDT2, DDX24, SHKBP1, CENPV, RSKR, GOLGB1, TCF3, CACNA1D, KBTBD4, TIPRL, XPC, ZBED4, TBC1D19, NSA2, PARD6B, SLIRP,
WWC3, TAF4B, DSC2, RAB5B, H2BC15, ARPC3
